Organism: Homo sapiens
Source: Harmonizome dataset NIBR DRUG-seq U2OS MoA Box Gene Expression Profiles
Set type: drug perturbation
Association: gene-drug perturbation associations by differential expression of gene following drug perturbation
Measurement: gene expression by RNA-seq

Increased expression (2):
NONO, XKR7

Decreased expression (4):
- PGLS (6-phosphogluconolactonase)
- CDK11B (cyclin dependent kinase 11B)
- PML (PML nuclear body scaffold)
- KANSL3 (KAT8 regulatory NSL complex subunit 3)

Gene list: AD-52-UZ45_0.01uM
Dose=0.01uM, Chemokine CCR2 (MCP-1 Receptor) Antagonists;Chemokine CCR5 Antagonists targeting CCR5, CCR2 (Novartis)
